Organism: Homo sapiens
Source: Enrichr library LINCS L1000 Chem Pert
Set type: genes differentially expressed after treatment with a drug or compound
Resource: https://clue.io/

Up-regulated or higher (38):
AHNAK2, CKB, CRABP2, BTG2, SH3BGRL, BDH2, IGFBP6, MSLN, TNS3, MVP, PHYH, GPRC5A, SESN1, ST6GAL1, TMEM47, MAGED1, RGS1, NAV2, MICALL1, ORAI3, DDB2, GPX1, PLSCR3, ADIRF, RALGDS,
TNFRSF10B, FDXR, SCNN1A, ATF3, CDKN1A, IGF1R, AQP3, DUSP4, GDF15, S100A4, ZMAT3, FEZ1, TRIM22

Down-regulated or lower (42):
NEFL, HS3ST1, SLC75A1, TNFRSF11B, LTF, PROM1, CCNE2, MCM6, FASN, SERPINA3, ATAD2, DLC1, HOXC6, ZBTB18, MPO, COL15A1, MGP, HSPA1A, NR2F2, P3H2, GABRP, HMGCS1, PKP4, GULP1, MCM3,
CCNA2, KRT19, NEFM, TXNIP, EXO1, PDZK1, VDAC1, CLTB, CENPU, SLC5A6, VCAN, S100A7, MMP7, PRKAR2B, TACSTD2, CYTL1, DKK1

Gene set: LJP008 A375 24H-CX-5461-1.11
